# CPC006 SKMEL28 6H-pifithrin- ?-10.0

Organism: Homo sapiens
Source: Enrichr library LINCS L1000 Chem Pert
Set type: genes differentially expressed after treatment with a drug or compound
Resource: https://clue.io/

Up-regulated or higher (115):
- AAGAB (alpha and gamma adaptin binding protein)
- ABR (ABR activator of RhoGEF and GTPase)
- ADH5 (alcohol dehydrogenase 5 (class III), chi polypeptide)
- ADSL (adenylosuccinate lyase)
- AFF1 (ALF transcription elongation factor 1)
- AMDHD2 (amidohydrolase domain containing 2)
- AP2S1 (adaptor related protein complex 2 subunit sigma 1)
- APOE (apolipoprotein E)
- AQP1 (aquaporin 1 (Colton blood group))
- ARHGAP19 (Rho GTPase activating protein 19)
- ASAH1 (N-acylsphingosine amidohydrolase 1)
- ASMTL (acetylserotonin O-methyltransferase like)
- ATP6V0A1 (ATPase H+ transporting V0 subunit a1)
- ATRX (ATRX chromatin remodeler)
- BAP1 (BRCA1 associated deubiquitinase 1)
- BSPRY (B-box and SPRY domain containing)
- BTN2A2 (butyrophilin subfamily 2 member A2)
- C11orf71 (chromosome 11 open reading frame 71)
- C5 (complement C5)
- CACTIN (cactin, spliceosome C complex subunit)
- CALU (calumenin)
- CCDC59 (coiled-coil domain containing 59)
- CCKBR (cholecystokinin B receptor)
- CCL25 (C-C motif chemokine ligand 25)
- CCR9 (C-C motif chemokine receptor 9)
- CD44 (CD44 molecule (IN blood group))
- CDH3 (cadherin 3)
- CENPC (centromere protein C)
- CEP104 (centrosomal protein 104)
- CGREF1 (cell growth regulator with EF-hand domain 1)
- CH25H (cholesterol 25-hydroxylase)
- COCH (cochlin)
- COPZ2 (coat protein complex I subunit zeta 2)
- CORO1A (coronin 1A)
- CROCCP3 (CROCC pseudogene 3)
- DICER1 (dicer 1, ribonuclease III)
- DKFZP434A062 (uncharacterized LOC26102)
- DNTTIP2 (deoxynucleotidyltransferase terminal interacting protein 2)
- DRD1 (dopamine receptor D1)
- DSG2 (desmoglein 2)
- DTNA (dystrobrevin alpha)
- ELF5 (E74 like ETS transcription factor 5)
- EPS8 (EGFR pathway substrate 8, signaling adaptor)
- ERG (ETS transcription factor ERG)
- FBXO9 (F-box protein 9)
- FOXC2 (forkhead box C2)
- FTSJ1 (FtsJ RNA 2'-O-methyltransferase 1)
- GPR22 (G protein-coupled receptor 22)
- H2BC8 (H2B clustered histone 8)
- HADHA (hydroxyacyl-CoA dehydrogenase trifunctional multienzyme complex subunit alpha)
- HEMK1 (HemK methyltransferase 1, mitochondrial release factors N(5)-glutamine)
- HERC6 (HECT and RLD domain containing E3 ubiquitin protein ligase family member 6)
- HNF4G (hepatocyte nuclear factor 4 gamma)
- HOMER2 (homer scaffold protein 2)
- HSP90B1 (heat shock protein 90 beta family member 1)
- HSPH1 (heat shock protein family H (Hsp110) member 1)
- HUNK (hormonally up-regulated Neu-associated kinase)
- HUS1 (HUS1 checkpoint clamp component)
- ID4 (inhibitor of DNA binding 4)
- IDH3A (isocitrate dehydrogenase (NAD(+)) 3 catalytic subunit alpha)
- IFNGR1 (interferon gamma receptor 1)
- IGHM (immunoglobulin heavy constant mu)
- IL13RA1 (interleukin 13 receptor subunit alpha 1)
- ITGB3 (integrin subunit beta 3)
- JMJD7 (jumonji domain containing 7)
- KAT7 (lysine acetyltransferase 7)
- KCNJ3 (potassium inwardly rectifying channel subfamily J member 3)
- KHDRBS3 (KH RNA binding domain containing, signal transduction associated 3)
- KIAA0485
- KLHL20 (kelch like family member 20)
- KLHL26 (kelch like family member 26)
- KLK13 (kallikrein related peptidase 13)
- LAP3 (leucine aminopeptidase 3)
- LOC145678
- LSM14A (LSM14A mRNA processing body assembly factor)
- MELK (maternal embryonic leucine zipper kinase)
- NFIB (nuclear factor I B)
- NOTCH1 (notch receptor 1)
- NOX4 (NADPH oxidase 4)
- NPAS1 (neuronal PAS domain protein 1)
- NPBWR2 (neuropeptides B and W receptor 2)
- NPHP4 (nephrocystin 4)
- NR2F6 (nuclear receptor subfamily 2 group F member 6)
- NREP (neuronal regeneration related protein)
- NTRK2 (neurotrophic receptor tyrosine kinase 2)
- OR10H2 (olfactory receptor family 10 subfamily H member 2)
- OSGIN1 (oxidative stress induced growth inhibitor 1)
- P2RY14 (purinergic receptor P2Y14)
- P2RY2 (purinergic receptor P2Y2)
- PHGDH (phosphoglycerate dehydrogenase)
- PMP22 (peripheral myelin protein 22)
- PMPCA (peptidase, mitochondrial processing subunit alpha)
- PNLIPRP2 (pancreatic lipase related protein 2 (gene/pseudogene))
- POU3F2 (POU class 3 homeobox 2)
- PPIA (peptidylprolyl isomerase A)
- PRCP (prolylcarboxypeptidase)
- PRY (PTPN13 like Y-linked)
- PTK2B (protein tyrosine kinase 2 beta)
- RAD50 (RAD50 double strand break repair protein)
- RBCK1 (RANBP2-type and C3HC4-type zinc finger containing 1)
- RPAP1 (RNA polymerase II associated protein 1)
- SLC37A4 (solute carrier family 37 member 4)
- ST3GAL6 (ST3 beta-galactoside alpha-2,3-sialyltransferase 6)
- STX1A (syntaxin 1A)
- TAF1A (TATA-box binding protein associated factor, RNA polymerase I subunit A)
- TBC1D1 (TBC1 domain family member 1)
- UBE2C (ubiquitin conjugating enzyme E2 C)
- UBQLN2 (ubiquilin 2)
- USP22 (ubiquitin specific peptidase 22)
- UTP14A (UTP14A small subunit processome component)
- ZNF586 (zinc finger protein 586)
- ZSCAN12 (zinc finger and SCAN domain containing 12)
- ZSCAN16 (zinc finger and SCAN domain containing 16)
- ZYX (zyxin)
- ZZEF1 (zinc finger ZZ-type and EF-hand domain containing 1)

Down-regulated or lower (74):
ABHD2, ADAM28, ADRA1A, AHNAK, ALDH9A1, ALDOA, AMN, AP1M2, APRT, ARHGAP33, ARID3B, ASAP3, ASPN, ATXN7L1, AUP1, B4GALT7, BAZ2A, BBIP1, BBS4, BCL6, BLNK, BLOC1S1, BLVRA, BNIP3L, BOP1,
BRD4, BTRC, CACNB1, CALM1, CCDC88A, CCDC92, CCL18, CD209, CD4, CDC5L, CDK10, CDKN1C, CEACAM5, CHN2, CHRD, CIB2, CLEC1B, COPS7B, COPS8, CREBZF, CTNND1, CYB5B, CYP3A43, DHRS2, DNPEP,
DUSP3, ECEL1, ERBB3, FAM234B, FBXO11, FXYD6, GAR1, GLRX, GNPTAB, GPR135, GUF1, HBB, HESX1, IFNA2, IGF2R, IL16, LPGAT1, LTK, OR10J1, OXA1L, PPP2R5D, RBPMS, SUV39H1, TBC1D31
